Screen: Cell-essential genes in EFO-21
Species: Homo sapiens
Database: BioGRID ORCS
Description: To identify gene hits at an FDR < 0.05, ORCS estimated FDRs for the CERES Avana dataset using customized gold-standard positive and negative sets of genes. The custom positive set included genes essential in at least 90% of cell lines in both the CERES Avana dataset (PMID:29083409) and the 10 lines included in Bertomeu et al. (PMID:29038160). The custom negative set included genes essential in zero cell lines from one of the two datasets and in <=10% of the other dataset.
Cells: EFO-21 (Ovary Adenocarcinoma Cell Line)
Setup: Timecourse, 21 Days
Phenotype: cell proliferation
Library: Avana (CRISPRn, knockout, Cas9)
Format: Pool, negative selection
Genes scored: 17670
Analysis: CERES
Hit criterion: Score.2 (FDR) < 0.05
Study: Meyers RM (2017), PMID 29083409

Hits (1743):
SMU1, PSMA1, SNRPD1, POLR3A, RAN, EIF2S1, YARS1, SNRPF, GINS2, PSMB3, PHF5A, POLR2E, PSMD14, ALG11, POLR2L, PSMA6, SARS1, DTYMK, PSMD7, EEF2, CCT3, NARS1, NUDT21, HNRNPK, WEE1,
PDRG1, CHAF1B, RUVBL1, SF3A1, YRDC, RPL37, RRM2, KIF11, INTS11, POLR1C, ERH, CDC45, PRPF31, BUD23, LSM2, ATP6V1B2, KPNB1, PCBP2, USP5, SNRNP200, COPB1, CHEK1, POLR2J, PSMB5, ANKLE2,
CDC123, POLR3B, DONSON, UBE2N, RNGTT, VPS25, PSMA5, BUB3, NEDD1, VCP, SNRPB, TRNT1, PSMA2, RBM14, ETF1, XPO1, ESPL1, RPS6, SNU13, RPS20, POLE, COPS5, EIF3A, CLTC, RPS13,
RFC2, PCNA, CDK1, NEDD8, KARS1, MTBP, TXNL4A, CNOT3, SF3B3, RPS11, RUVBL2, LUC7L3, CHMP6, ATP6V0C, COPS8, ABCE1, PRPF8, SBDS, SF1, POLR3F, SNRPD2, PSMA3, CARS1, TARS1, SF3A2,
CDC16, PSMD6, TRMT112, SNRPA1, POLD3, PAFAH1B1, CHD4, RPL18, RPL14, SAE1, DNAJC17, ATP6V1F, TXN, PRPF19, WDR82, ANAPC11, PUF60, WDR43, YJU2, RRM1, RPL12, CLNS1A, PFDN2, NOP2, DBR1,
POLR3H, BUB1B, MVK, CTDP1, RPL7, SEC13, RPL23, BRF2, EIF4A3, LTO1, DDB1, POLR2B, METTL16, POLR2A, RPS9, RPS16, RACK1, CKAP5, NSF, NUTF2, TUBGCP2, PRMT1, COPB2, DTL, ECD,
THOC7, DHX15, MED4, SDE2, RPL27, ARL2, UBL5, ATP1A1, PKMYT1, PSMA4, XAB2, TUBG1, RFC3, FBL, PPWD1, SMC2, RPL4, TRAPPC3, U2AF1, CWC22, ATP6V1G1, PRPF38A, SNW1, NAA50, UTP4,
DDX47, CIAO3, CPSF1, RPL11, SRSF2, CDCA8, TRAPPC11, U2AF2, RABGGTA, RABGGTB, RPL3, SNAPC5, USP36, DHDDS, WARS1, MIS18A, COPG1, CAPZB, SRSF3, RPS29, RPLP0, TIMELESS, GPN2, SF3B5, AARS1,
MMS22L, LSM7, FAU, TRPM7, LRR1, SNRPG, COPS6, RPL19, TBC1D3C, NIP7, SBNO1, COPA, CCT4, DHX37, NUP85, POLR2I, RBM22, SLC39A7, METTL14, HAUS1, FARSB, RPS17, CENPN, IARS1, RPA1,
INTS9, CPSF4, EMC3, MAK16, NCAPG, PRELID3B, OSGEP, XRCC6, PSMC5, PSMB4, TNPO3, RCC1, UBTF, TOP2A, ATP6V1A, GPN1, POLR3K, ANAPC4, UTP15, PRELID1, GUK1, TTC27, SNAPC3, PWP2, RPL10A,
RAE1, BUD31, SRP54, DPAGT1, SRSF7, DDX54, MCM7, CHMP2A, RPS24, SF3B4, NOP56, POLR1A, PMPCA, PRIM1, GINS4, SS18L2, GINS1, EIF3CL, MYC, SYMPK, AURKB, ORC6, ATP2A2, ATP6V0B, MCM2,
TBC1D3H, SRBD1, UBR4, SPOUT1, PFDN6, GTF2B, RPL18A, NPLOC4, SNRPE, HSPA9, TCP1, DDX49, SART3, SNAPC1, ANKRD20A2P, PSMA7, MED30, NCBP1, SLU7, NUP93, CDC5L, NUP43, CRCP, PIK3C3, PSMC3,
LSM8, RSL24D1, PSMD13, CDC27, PRC1, CDC20, NOP58, ELOB, UTP20, TONSL, CRNKL1, RPL7A, WDR5, COPS3, PSMD4, ALG2, SPC24, PRPF4, ACTL6A, TANGO6, HGS, CDK7, EIF2B2, TBCB, CCT2,
GTPBP4, RPL9, QARS1, DDX56, ISCU, CHAF1A, TRAF2, SNRNP35, ANAPC2, EIF3B, POLE2, RPL32, PPP1R8, BIRC5, SUPT6H, MAGOH, RFC5, INTS1, RPL17, INTS3, RACGAP1, MED8, FOXD4, WDR75, IPO11,
UBE2M, RPL8, TUBGCP3, NAPA, CNIH4, ZMAT2, SNRNP27, TSR1, TAF1C, CTCF, NOL10, PTPN23, IMP4, SEC61A1, CLP1, SSRP1, TOMM22, RPLP2, MTREX, PLK1, RPAIN, CHERP, WDR70, NAA15, SPCS3,
HNRNPC, CFAP298, CENPW, ISY1, PSMB6, RBMXL1, HSPA5, HAUS5, RPA3, MED11, TBCD, EFTUD2, WTAP, CDK9, NFS1, TAF6, FCF1, PDCD11, POLD1, NUP205, SENP6, PRPF6, POLR2C, DHX8, GSPT1,
RPS28, PCBP1, CSNK2B, SAP18, BYSL, HARS1, EIF3I, CDC23, GPN3, SNRNP70, DDX55, HNRNPH1, BMS1, CDT1, KIN, AFG3L2, SAP30BP, CDK2, CCNA2, RBM25, CENPK, MCM5, MCM4, NUP160, SUPT5H,
IK, ACTR6, SEH1L, TOP3A, NCBP2, RANGAP1, CPSF3, NUS1, ZNHIT2, EIF5, DYNC1H1, BRD4, RPL35, UFM1, SACM1L, AHCY, TMA16, GEMIN5, MTOR, UBAP1, RFT1, SF3B1, RPL24, COPS4, TUBB,
UPF2, RBM17, WBP11, VARS1, HNRNPU, VPS28, PSMB2, PAXBP1, ZNF830, UBE2I, RRP12, RBBP5, SFPQ, UBA3, LSM3, RCL1, NELFB, DUT, WDR55, MAT2A, UBA2, TSPYL5, NOC3L, RPL37A, NAT10,
CFLAR, RBM19, CDC7, PABPN1, SCFD1, BANF1, URI1, TSEN2, PPP2R1A, LSM6, CSE1L, POLR2D, TSG101, TRAPPC1, DDX42, DMAP1, SNRNP25, NCAPD2, SNRPC, TAF5, SMN2, ACO2, SNAPC2, TRRAP, XRN2,
PLK4, MED22, RNPC3, DDX41, SNF8, CIAO1, SON, CDC42, RRS1, NOP10, POP5, SUPT16H, POLA2, LSM5, CSTF1, PSMD11, ESS2, PELP1, DDX10, BRIX1, YKT6, ADSL, TRAPPC8, POLR1B, SF3A3,
PPP1R10, EIF3D, RAD21, NIFK, DHX33, PMPCB, HNRNPM, GNL2, CCT6A, PLRG1, POLR2G, GPS1, RPS8, ZPR1, RPL23A, PRPF38B, RPS19, SSU72, FERMT2, NAE1, PSMD3, PHB2, IMP3, NACA, WDR12,
NUP98, HMGCS1, NDC80, PPP4C, COPZ1, ELL, EIF1AD, THOC5, PRMT5, GMPS, UBC, PSMD1, MCM6, MARS1, RBM8A, ARF4, RPTOR, URB1, RPAP1, RPP14, RPL31, TBCC, ST20-MTHFS, INTS7, EXOSC8,
EIF3E, RTTN, GNL3, MYBL2, SF3B6, ANAPC1, TRAPPC4, RPS23, NRDE2, ILF3, NUP133, RPL38, RPL27A, CACTIN, CPSF2, SPC25, EIF2B3, PPP1R7, GAPDH, RPS18, EXOSC2, NSA2, STX18, GTF2A2, UFD1,
NCAPH2, ATP6V1E1, STRIP1, DAD1, NUP155, HYOU1, NUF2, PI4KA, TPR, PSMC1, THOC1, WDR74, PDCD6, MDN1, POLR2K, UPF1, NOL6, COPE, TICRR, TUBGCP4, PAM16, GBF1, CHMP5, ZMAT5, ESF1,
ACTR8, METTL3, EIF3M, RPS14, ZNF407, CENATAC, EIF3G, RPL5, INCENP, CDC6, INTS4, SMC3, GARS1, GRPEL1, EEF1A1, INTS5, RPS5, TINF2, NDOR1, TLN1, MED6, DNAAF10, SOD1, DYNLRB1, SHQ1,
KIF23, EMC7, HSPE1, TRIAP1, SNAPC4, TTK, RPN1, RPS3A, NRBP1, WDR7, CCDC174, SPRTN, PMF1, CHCHD4, AHCYL1, PAF1, UQCRH, RRP7A, LYRM4, SEC61G, IPO13, JAZF1, PHB1, CCT8, PSMB7,
KIF14, KRABD5, RNMT, TIMM10, DDX20, SETD1A, LARS1, FAM25G, SRP72, NUP214, MIS18BP1, STX5, UTP3, GFPT1, WDR77, RPS27A, PSMC6, YPEL5, EBNA1BP2, EFL1, FNTB, RPS15A, RPS2, ELP5, PCID2,
AIRIM, GINS3, WNK1, NAA20, HAUS6, KANSL3, PCF11, DYNC1I2, DCTN5, AHCTF1, POLR2F, IPO7, EP400, PPA1, KAT8, CSTF3, RSL1D1, SNRPD3, NRF1, ARCN1, RPP21, SYF2, BCLAF1, SRP68, KRR1,
PDCD2, ZNF207, TUT1, PES1, TPX2, RPS15, XRCC5, DDX24, VIRMA, EMC4, GMPPB, NOP14, SF3B2, TOP1, GRWD1, PSMG3, RIOK2, ZNF559, BANP, CHMP3, H2BC11, KDM2A, ALG14, SGO1, SMC6,
SLC7A6OS, CDC37, TOMM40, WDR3, PREB, USPL1, ZBTB11, WDR18, TMEM258, RPP30, CCNH, SMNDC1, GGPS1, NOP16, SMG6, NMD3, NVL, CCT5, NCAPD3, THAP1, ELP3, NAMPT, ERCC2, MAD2L1, PPIL4,
POLR3C, RPS3, RBM28, EIF4G2, EXOSC5, AQR, RPS12, ACTR2, PYROXD1, SMG5, ETFB, NELFA, RPL13, NFYB, RBM39, NOL9, ITGAV, PSMG4, NXF1, MCM3AP, TAF7, IARS2, GTF2E1, RPF2, OR5K2,
HSPE1-MOB4, NOL12, NUP62, CMPK1, NSMCE1, GTF2H1, VHL, EMC1, EIF2B1, RPL15, UBA5, CENPT, ALG1, ARMC7, VPS36, EXOSC6, RPA2, TXNL4B, POLR3E, WDHD1, PSMD12, EEF2KMT, ANAPC5, AURKA, CDCA5,
ZC3H8, RBBP6, HEATR1, PPP1R15B, ZSCAN20, DCTN6, GTF2A1, TARDBP, TAF1B, HINFP, PSMB1, UBE2L3, RMP64, EIF2B4, GEMIN6, TERF2, SYS1, HSPD1, HAUS4, SRRM1, PPIL2, ATP6V1C1, KCMF1, SMG1, ATP6V1H,
PPARGC1B, MFAP1, NAPG, NOC4L, RBBP8, DNM2, TSEN34, ROMO1, MIS12, GTF2F2, PSMD2, MPHOSPH10, SNRNP40, RPS25, SRP14, CHGA, TSEN54, PSMC4, YAE1, LTV1, DNM1L, PRPF40A, OR1J1, PABPC1, EIF3F,
POLR2H, EIF6, POLR1E, DNAJC9, H3C15, KRI1, ELP1, NOP9, EPRS1, RAD9A, TOPBP1, VPS41, MASTL, FBXO42, PSMC2, KLC2, SNRPB2, ABCF1, OIP5, HMGN2, YARS2, NUP88, SKP1, GTF2E2, TIPIN,
RNF31, USP8, EIF4E, NBEAL1, DCTN3, DPH3, NOL8, ATXN7L3, CDC73, NDC1, ATP5F1B, TFIP11, BRF1, SFSWAP, CCAR1, INTS2, AFG2A, TERF1, NLE1, CCNK, BCL2L1, RBBP4, CENPP, CIAO2B, USP37,
SEC16A, PPP1R12A, NOP53, AFG2B, ADAR, MCM3, GOSR2, NOL11, U2SURP, UTP18, GLE1, PPP6C, VMA12, ZNG1B, VPS37A, SASS6, MED17, TBL3, CWC27, DCTN2, DDX18, SUGT1, HAUS3, HSPA13, RPP40,
YEATS4, PPP1R2, ATR, VRK1, RRP1, CCDC59, HMGCR, PAK1IP1, CDC40, RAD17, LIN52, ZNF574, NAF1, TTI1, BORA, CEBPZ, HAMP, PPAN, NGLY1, SUPV3L1, MAD2L2, NUP107, GTF3A, NUCB1, CCNE1,
NMT1, CUL1, TMED8, DARS1, ARGLU1, HDAC3, AAAS, EXOSC4, GMNN, TAF2, TMED7, BRCA1, LSM4, RRN3, STRN, PPIL1, AQP7, ARF1, RPL17-C18orf32, TUBA1C, ARIH1, AP2S1, NOB1, CHCHD1, RBM42,
SRCAP, ELP6, FADD, RPL26, COPS2, ATF4, ZCCHC9, MNAT1, CIAPIN1, ALDOA, EIF4B, CEP131, VMP1, TIMM13, DDI2, SNIP1, SART1, EIF3H, TIMM23, MAP3K7, LONP1, TUBGCP5, MEPCE, MED1, H2BC13,
TRMT5, RAD51, LCE1C, PRPF3, NPAT, YTHDF2, RNPS1, CTNNBL1, POTEG, RPL34, RAC1, PPIE, CCT7, ELAC2, ZNF254, SLC35B1, HJURP, CHMP7, TMED2, UAP1, RNF4, ANLN, HIRA, SPCS2, SMC4,
CUL2, TUBGCP6, WBP1L, NCAPG2, PSME1, ZNF492, KNL1, FARSA, RTF2, RGPD6, WDR33, ARPC4, MRTO4, THOC3, OR8D1, SRSF1, GAK, GALP, LSG1, NFYC, ORC1, BUB1, TAB2, RPN2, NHP2,
CPSF6, RTCB, WSCD2, USP39, MRPL21, OR2T3, SYT1, ARRB1, URM1, PHAX, NUBP2, NSMCE3, ANAPC10, TTC1, CRKL, PYM1, SMC5, POLD2, GTF2H4, BRD2, SRSF11, DDX23, UTP11, NOTCH2NLA, TRAPPC5,
KANSL2, CNOT1, DDX59, TGS1, TEDC1, AGAP6, MED9, TUBB8, SURF6, ZFP90, RPLP1, FMC1-LUC7L2, PC, ATP5F1D, RMI1, TACC3, NBAS, MED21, MTPAP, CENPA, METAP2, MYADM, VPS33A, POLR3D, RPAP2,
RNF14, EEF1G, NCKAP1, EIF5B, FTSJ3, PLA2G10, DDX51, EXOSC7, RPL36, GTF3C2, NUDC, TIMM44, DDX19B, CDIPT, EXOSC9, FBXO5, GNB1L, TBP, BAP1, RPAP3, PWP1, DDOST, CDC26, KANSL1, SLC25A3,
RARS1, LENG8, DSCR4, NAA25, MED29, FAM86B1, TBCA, CHLSN, ZBTB35, ILF2, ORC4, HYPK, EIF4A1, MED18, VMA22, CDK11A, FGF10, MARS2, ZNF217, GJA3, CHMP4B, INTS8, LIN9, YBX1, YJU2B,
PGM3, DLG1, RANBP2, PGS1, PTPA, EIF1, ZNF382, VPS13D, STIL, NUCLEOLIN, PRKRA, LETM1, VPS18, ECT2, GEMIN4, HAPSTR1, RELA, RBAK-RBAKDN, SLC2A1, MRPS21, H2BC6, UBA52, MAEA, POGZ, CYCS,
POLR1F, STRAP, LSM10, XPO5, CEP192, GOLGA6A, NAA35, GPX4, PLEKHG3, NKAPD1, OR2M3, RIC1, PPY, SDHAF2, BOP1, TNNT2, RRP9, KDM4A, RPL6, CIT, EMC2, EPN3, GRB2, IPO9, PSMD8,
IYD, RBX1, ATP5PB, WDR24, KAT5, ZNG1C, CINP, TAF8, SPATA31A6, TPP2, PABPN1L, PDAP1, TAMM41, H2BC4, NSMCE2, CFAP20, MRPL33, ATG9A, TAF10, LRRC37A3, KRTAP5-7, PSTK, ZNF638, SKP2, IFITM3,
ATP6V1D, SLC39A5, NOLC1, PCDH1, SUGP1, PNISR, PRRC2A, ATRIP, SPDL1, LINC03124, RPP38, PLAA, C9orf78, SEPHS2, MEN1, ARFRP1, USP14, EXOC4, NSL1, POLR1H, DHX16, KTI12, CENPE, GTF3C1, KRT18,
MRPL12, CENPC, RBM27, RBM48, DICER1, FEN1, AKIRIN2, CCDC6, CRIPTO, BCAS2, SRF, ERCC3, LSM11, ST20, NCAPH, ILK, EXOSC10, HNF1B, EXOSC3, OR4C6, RPL28, ATP5MF, OR2T4, ORC3, MYO1H,
DHPS, RIOK1, WDR26, SRP9, OTOP1, NUBP1, ZC3H18, FIP1L1, ACTR10, DSN1, NDUFAB1, CLSPN, ZNF236, EIF2B5, PPP4R2, UTP6, IMPDH2, KCNC3, BDP1, VPS16, MKNK1, UXS1, ZNHIT3, TEX10, EEFSEC,
ATP5ME, MED20, POP1, SET, MED28, UTP25, EWSR1, GGTLC2, ORC5, GSDMA, OR7D4, POT1, RPS19BP1, IFT70A, OR1D2, SEC63, SDC1, CNN2, PRPF18, ITGB3, CENPO, GPR17, ZNF284, ASB4, ING3,
MYBBP1A, TOMM20, SEM1, AIDA, ITGB7, RPS7, ZNF442, ZMYND8, AP2M1, H2BC14, SDHD, ATP5F1A, GTF2H3, OR4F4, CYFIP1, SUMO2, PPP1R11, CNOT9, CENPH, TMEM184A, LURAP1L, MRPL16, TFG, OR1J4, CFDP1,
DCTN1, MCMBP, TRPV3, ICE1, RNF20, HOXD13, IDH3A, ARID3A, ATP5F1C, XRN1, ECT2L, MRPL49, INTS15, ZNF511, DCTN4, NCOA5, PSD4, MRGBP, SLC7A8, PNKP, GTF2H2C, BNIP1, DDX11, RPL7L1, PDPK1,
MOCS3, TPRKB, RCOR1, RPL41, ZNHIT6, MRPL53, SRRM2, NUP153, TMEM170B, OR2A1, GPX5, MVD, PISD, ZNF317, SDAD1, KRTAP4-2, MRPL43, POLRMT, FIS1, GNPNAT1, OR4A47, MMS19, RPSA, WWTR1, TAF1A,
MED27, UFL1, C3orf38, CHTF8, DIS3, NDUFS5, WDR46, TAF6L, CBX1, TMEM127, CMTR1, OR6F1, ACTR1B, DNAJC8, CTR9, TAF1D, ALG1L1P, MRPL45, TMX2, TICAM2, CBLL1, ADAT2, TP53RK, ACTR1A, TFRC,
SNUPN, PPM1E, UFC1, VPS72, ARPC3, MRPL10, SETDB1, TMED10, PIK3R4, DDX27, TPT1, CCDC9, MRPS23, NELFCD, DCLRE1B, MRPS5, SRP19, RFK, MRPL15, RTF1, TUBA3D, NOM1, MARK2, ATP5F1E, CFD,
SLC7A5, GFER, FAF2, REV3L, OGFR, PPIA, COASY, RAD52, BRD8, MED26, RPS27, NPM1, RUMY2, IFITM2, THG1L, PNN, DLG5, ATXN10, RBM15, ZNF687, PPIAL4G, LSP1, RPE, MED7, TRAIP,
OSBP, COX7C, NBPF3, RPL36AL, CNOT2, VPS51, OSTC, PSTPIP1, URB2, TNFAIP2, RAB7A, CFL1, ISG20L2, NPHS1, INS, CRLS1, ZRANB2, OR1E2, POU5F1B, LENG1, NOPCHAP1, XPR1, DR1, DNAJA3, GYS1,
CWC25, SRRT, TADA3, C19orf53, DPM2, MRPL39, CADM4, CRYAB, EXOC7, IDI2, RBM4, SPDYE1, OR51E1, NELFE, FOXD4L6, ACIN1, INTS14, MIOS, RBM33, UTP23, TOE1, TM7SF2, ALYREF, NSRP1, GEMIN7,
GTF2F1, TCOF1, COL11A2, CHMP1A, EIF5A, PELO, BTBD9, MRPL18, EXOC5, DHX38, UBXN4, OR4S1, WDR36, TTI2, DDTL, PDE4DIP, SLC35G6, HNRNPL, NOL7, RNF5, EIF4G1, USP7, MRPS12, FARS2, ERICH6B,
ELOC, TRA2B, MFN2, NOS1AP, RPF1, GRAMD1A, BAK1, RRP15, CHTOP, INTS13, SKA3, NUP58, NPM3, SDHA, SEPSECS, C12orf76, KLHL11, HSD17B12, REV1, RAB6A, XRCC3, ZNF133, EXOC3, KIF18A, ZNF763,
ATP5PO, ZNF468, NUDT4, GPR61, ELP4, MRPL14, KRT10, ZBTB17, DDX19A, TGFB1I1, CYC1, FBXW7, NUP35, HGF, TSFM, GLMN, YY1, NUMA1, OR7A17, ATP5PF, CCNB1, MAU2, NUMBL, SIN3A, INTS12,
UFSP2, RRAGD, ELOF1, RPL30, VARS2, DEK, HSCB, NPIPA1, MRPL57, MLST8, SLBP, ISCA2, MRPS6, SGF29, CTC1, PTCD3, EMC6, E4F1, TELO2, AK6, RHOQ, OR8K1, CWF19L2, SMUG1, ATP6V0D1,
SLC25A10, CSDE1, PSG8, NOC2L, EEF1B2, CPAP, BUD13, CCDC86, CDRT15P3, DDX46, ZDHHC17, PDCL, KNTC1, IFNLR1, TIPRL, RPS10, MRPS16, TBC1D3B, TEAD1, AATF, TAF12, MRPL4, DHFR, EGLN2, TNNT1,
H3C13, GTF2H2, PPP1CA, PNO1, MOG, SHB, C19orf12, RHEB, ZC3H10, RPL13A, TTC4, TRAF6, POTEI, DDRGK1, NDUFA11, RFC4, ELP2, UBE2D3, TTF1, SLC38A7, LTBP3, FAM32A, ADNP, SARNP, PNPT1,
DDX21, CTU2, GABPA, PUM1, MRPL35, TARS2, NIPBL, RGPD4, TUSC3, PPP2CA, HAPLN2, LRPPRC, MRPL51, OR13F1, PMM2, EXOC1, DOHH, CPSF7, OR8A1, CEACAM5, MRPL32, HAUS8, ZFP69B, RRP36, CACNB3,
TMSB10, SEC61B, SLC3A2, ANGEL1, SUCO, MRPS11, MEX3A, TCERG1, PPRC1, TMEM82, RFFL, PLEKHN1, STXBP1, FAM133B, HAX1, SUPT4H1, FNTA, GOLGA8K
